Organism: Homo sapiens
Source: Harmonizome dataset LINCS L1000 CMAP Signatures of Differentially Expressed Genes for Small Molecules
Set type: small molecule perturbation
Association: gene-small molecule associations by differential expression of gene following small molecule perturbation
Measurement: gene expression by L1000 assay

Increased expression (94):
- CAST (calpastatin)
- MT1H (metallothionein 1H)
- SQLE (squalene epoxidase)
- HMGCR (3-hydroxy-3-methylglutaryl-CoA reductase)
- CDKN1A (cyclin dependent kinase inhibitor 1A)
- AQP1 (aquaporin 1 (Colton blood group))
- SQSTM1 (sequestosome 1)
- NEAT1 (nuclear paraspeckle assembly transcript 1)
- IL32 (interleukin 32)
- FADS1 (fatty acid desaturase 1)
- CHN2 (chimerin 2)
- MT1F (metallothionein 1F)
- INHBA (inhibin subunit beta A)
- BNIP3L (BCL2 interacting protein 3 like)
- HERPUD1 (homocysteine inducible ER protein with ubiquitin like domain 1)
- S100A14 (S100 calcium binding protein A14)
- NEBL (nebulette)
- JUN (Jun proto-oncogene, AP-1 transcription factor subunit)
- NPC1 (NPC intracellular cholesterol transporter 1)
- CDKN1C (cyclin dependent kinase inhibitor 1C)
- TRIM2 (tripartite motif containing 2)
- PSD3 (pleckstrin and Sec7 domain containing 3)
- FOXO4 (forkhead box O4)
- RAP1GAP (RAP1 GTPase activating protein)
- WDTC1 (WD and tetratricopeptide repeats 1)
- TMEM41B (transmembrane protein 41B)
- GLRX (glutaredoxin)
- TRIB3 (tribbles pseudokinase 3)
- DCN (decorin)
- FABP4 (fatty acid binding protein 4)
- DEPP1 (DEPP autophagy regulator 1)
- SC5D (sterol-C5-desaturase)
- MSMO1 (methylsterol monooxygenase 1)
- RAPGEF5 (Rap guanine nucleotide exchange factor 5)
- NEU1 (neuraminidase 1)
- FDPS (farnesyl diphosphate synthase)
- C7 (complement C7)
- KLF9 (KLF transcription factor 9)
- H1-0 (H1.0 linker histone)
- KLHL24 (kelch like family member 24)
- IDI1 (isopentenyl-diphosphate delta isomerase 1)
- NSDHL (NAD(P) dependent 3-beta-hydroxysteroid dehydrogenase NSDHL)
- MAP7 (microtubule associated protein 7)
- DUSP5 (dual specificity phosphatase 5)
- CLIC4 (CLIC family member 4)
- SLC2A6 (solute carrier family 2 member 6)
- FHL1 (four and a half LIM domains 1)
- NUPR1 (nuclear protein 1, transcriptional regulator)
- DHCR7 (7-dehydrocholesterol reductase)
- FADS2 (fatty acid desaturase 2)
- TUBA1A (tubulin alpha 1a)
- PHGDH (phosphoglycerate dehydrogenase)
- LPIN1 (lipin 1)
- CES2 (carboxylesterase 2)
- ASNS (asparagine synthetase (glutamine-hydrolyzing))
- LDLR (low density lipoprotein receptor)
- RNASE4 (ribonuclease A family member 4)
- DDIT4 (DNA damage inducible transcript 4)
- GSN (gelsolin)
- TSC22D3 (TSC22 domain family member 3)
- PRSS8 (serine protease 8)
- MT1E (metallothionein 1E)
- EPAS1 (endothelial PAS domain protein 1)
- TFPI (tissue factor pathway inhibitor)
- HBP1 (HMG-box transcription factor 1)
- ARHGAP29 (Rho GTPase activating protein 29)
- SCNN1A (sodium channel epithelial 1 subunit alpha)
- IDH1 (isocitrate dehydrogenase (NADP(+)) 1)
- AARS1 (alanyl-tRNA synthetase 1)
- MT1X (metallothionein 1X)
- MGP (matrix Gla protein)
- GREM1 (gremlin 1, DAN family BMP antagonist)
- RNASE1 (ribonuclease A family member 1, pancreatic)
- PEG10 (paternally expressed 10)
- MT1M (metallothionein 1M)
- CCNG2 (cyclin G2)
- RRAGC (Ras related GTP binding C)
- VEGFA (vascular endothelial growth factor A)
- MT1G (metallothionein 1G)
- EFNA1 (ephrin A1)
- BTG2 (BTG anti-proliferation factor 2)
- SCD (stearoyl-CoA desaturase)
- DHCR24 (24-dehydrocholesterol reductase)
- FOXO3 (forkhead box O3)
- PCK2 (phosphoenolpyruvate carboxykinase 2, mitochondrial)
- 1060P11.3
- MTSS1 (MTSS I-BAR domain containing 1)
- HMGCS1 (3-hydroxy-3-methylglutaryl-CoA synthase 1)
- CD40 (CD40 molecule)
- CYP51A1 (cytochrome P450 family 51 subfamily A member 1)
- AKR1C3 (aldo-keto reductase family 1 member C3)
- DDIT3 (DNA damage inducible transcript 3)
- INSIG1 (insulin induced gene 1)
- TIMP1 (TIMP metallopeptidase inhibitor 1)

Decreased expression (27):
NME1, FKBP11, NOP16, S100A7, SMYD2, PNO1, SRSF7, DKK1, POP5, ATF5, CHD7, CDC25A, RXYLT1, NUDT4, GOLGA8A, ERAP2, TFPI2, SRM, TSEN2, RRS1, RGS2, PLBD1, MAK16, TIMM13, PTGS2,
SLC5A6, SRSF6

Set: BRD-A19633847_PERHEXILINE MALEATE_HT29_6.0_h_10.0_um
